# CPC013 A375 6H-BRD-U68942961-10.0

Organism: Homo sapiens
Source: Enrichr library LINCS L1000 Chem Pert
Set type: genes differentially expressed after treatment with a drug or compound
Resource: https://clue.io/

Up-regulated or higher (68):
ADCY2, FAM13B, DYSF, CLDN7, DGAT1, HACD3, ABAT, NPM1, DAZAP2, DHTKD1, P4HA2, XBP1, GREM2, TLCD3A, EI24, GZMA, TAOK2, GRB10, FFAR2, SYK, ANGPT2, HSD17B11, CEND1, RAD50, EMC7,
CCND2, RBM6, RASL12, BRD3OS, H2BC4, ASPN, CBLL1, CCL25, HLF, OXA1L, NR0B2, TAF1A, EHD2, ZNF10, KLHL35, ATP2A3, ITGB5, PRPF18, DAXX, C1orf116, SZRD1, ZNF768, EPHA3, DHRS7, CBX3,
ATF2, ARHGEF3, AAK1, NR0B1, INKA2, GGCX, ODR4, ELF5, ERAP1, CAPN10, PTK2B, KIAA0753, DNTTIP2, CTF1, TGFBR2, CEP104, DDR2, NPM3

Down-regulated or lower (64):
- ABCB9 (ATP binding cassette subfamily B member 9)
- ABCC6 (ATP binding cassette subfamily C member 6)
- ABCF2 (ATP binding cassette subfamily F member 2)
- ACOT7 (acyl-CoA thioesterase 7)
- ACSBG1 (acyl-CoA synthetase bubblegum family member 1)
- ACVR1 (activin A receptor type 1)
- ADAM17 (ADAM metallopeptidase domain 17)
- ADH5 (alcohol dehydrogenase 5 (class III), chi polypeptide)
- ADM (adrenomedullin)
- AK2 (adenylate kinase 2)
- AKR1B1 (aldo-keto reductase family 1 member B)
- AOAH (acyloxyacyl hydrolase)
- AP1M2 (adaptor related protein complex 1 subunit mu 2)
- ATF7IP (activating transcription factor 7 interacting protein)
- C1orf56 (chromosome 1 open reading frame 56)
- C2orf72 (chromosome 2 open reading frame 72)
- CACNB1 (calcium voltage-gated channel auxiliary subunit beta 1)
- CD163 (CD163 molecule)
- CD36 (CD36 molecule (CD36 blood group))
- CEP135 (centrosomal protein 135)
- COL10A1 (collagen type X alpha 1 chain)
- COL11A1 (collagen type XI alpha 1 chain)
- COL16A1 (collagen type XVI alpha 1 chain)
- COL18A1 (collagen type XVIII alpha 1 chain)
- COL4A3 (collagen type IV alpha 3 chain)
- COPZ1 (coat protein complex I subunit zeta 1)
- CPOX (coproporphyrinogen oxidase)
- DAG1 (dystroglycan 1)
- DNAH3 (dynein axonemal heavy chain 3)
- DNPH1 (2'-deoxynucleoside 5'-phosphate N-hydrolase 1)
- DPY19L2P2 (DPY19L2 pseudogene 2)
- DRD1 (dopamine receptor D1)
- EXT2 (exostosin glycosyltransferase 2)
- F11R (F11 receptor)
- FDFT1 (farnesyl-diphosphate farnesyltransferase 1)
- FH (fumarate hydratase)
- GATA3 (GATA binding protein 3)
- GNG13 (G protein subunit gamma 13)
- HLA-DMA (major histocompatibility complex, class II, DM alpha)
- HNRNPH2 (heterogeneous nuclear ribonucleoprotein H2)
- HSPH1 (heat shock protein family H (Hsp110) member 1)
- HTR2C (5-hydroxytryptamine receptor 2C)
- HTR3A (5-hydroxytryptamine receptor 3A)
- IDS (iduronate 2-sulfatase)
- IL17RC (interleukin 17 receptor C)
- ITPR2 (inositol 1,4,5-trisphosphate receptor type 2)
- KNOP1 (lysine rich nucleolar protein 1)
- LINC00574 (long independently transcribed non-coding RNA 574)
- LINC01565 (long independently transcribed non-coding RNA 1565)
- LONP2 (lon peptidase 2, peroxisomal)
- MAPKAPK5 (MAPK activated protein kinase 5)
- MELK (maternal embryonic leucine zipper kinase)
- MTCL1 (microtubule crosslinking factor 1)
- MTERF3 (mitochondrial transcription termination factor 3)
- PHGDH (phosphoglycerate dehydrogenase)
- POP4 (POP4 ribonuclease P/MRP subunit)
- PUF60 (poly(U) binding splicing factor 60)
- RADX (RPA1 related single stranded DNA binding protein, X-linked)
- RNMT (RNA guanine-7 methyltransferase)
- RRN3 (RNA polymerase I transcription factor RRN3)
- TRIM2 (tripartite motif containing 2)
- VCAN (versican)
- ZDHHC6 (zDHHC palmitoyltransferase 6)
- ZNF586 (zinc finger protein 586)
